Organism: Mus musculus
Source: Enrichr library HDSigDB Mouse 2021
Set type: gene signatures collected for Huntington's disease research
Resource: https://www.hdinhd.org/

Genes (259):
Dok6 Tra2a Bicd1 Ranbp17 Guf1 Prickle2 Strn3 Zbtb20 Nxpe4 Klf12 Nrxn1 Zc3h12b Nipbl Xkr4 Ablim1 Lin7a Ccdc85a Ppm1l Atad2b Vsnl1 Ptpn9 Klhl1 Mbd5 Prkg1 Pdzrn4
Fmn2 Dnajc6 Htr2c Acyp2 Lpp Nsun7 Ralyl Btbd9 Gigyf2 Gabrb1 Magi3 Kcnj3 Mlip Fgf12 Frmd4a Irf2 Sobp Sgip1 Tnr Pam Mpdz Wdfy3 Gnaq Nalcn Itch
Ep300 Gnas Prrc2c Cfap54 Psme4 Nr6a1 Ubb Usp34 Tcf4 Nf1 Exoc6b Uty Adk Dlgap1 Arhgap26 Brinp3 Stk3 Dlc1 Epha6 Pou6f2 Stxbp5l Ywhae Robo1 Foxn3 Lin28b
Itgav Nav3 Pip5k1b Clasp2 Smg6 Pcdh10 Gpc6 Pcdh11x Cntn6 Snrnp70 Eif4g3 Tspan5 Lsamp Txlng Cacng7 Phip Ttr Edil3 Ndst3 Khdrbs2 Nyap2 Ncor1 Cmip Pbx1 Slc24a3
Adamts6 Pdss2 Mid1 Dync1i1 St3gal3 Fam193a Ralgapa1 Fam135b Scn9a Zwint Snrnp48 Mcu Dpyd Ambra1 Gpm6a Ptchd4 Tenm3 Nr3c2 Tnrc6b Atp6v0a1 Btaf1 Epha5 Crebbp Sphkap Fbxl17
Hsp90ab1 Sos2 Fgd4 Gmds Gpr149 Klhdc10 Col25a1 Ccser1 Vcl Polr2a Ptprg Atxn7 Ppp2r3a Sgcd Ehbp1 Tenm1 Enah Exoc4 Mitf Mapk10 Gria1 Snap25 Senp6 Cdh10 Cog5
Scaper Nrg3 Fmnl2 Meis1 Slc44a5 Eda Agbl4 Zfhx4 St7 Fstl5 Hspa8 Ano4 Kif21a Bcas3 Sp4 Dlg1 Ank2 Efna5 Stxbp6 Olfm3 Unc5d Gpatch8 Vps54 Lhfpl3 Usp29
Hdac8 Srgap2 Cdh18 Rufy3 Pde1a Tmem117 Camk2d Epb41l4b Magi1 L3mbtl3 Nhs Map2 Mast2 Pcdh9 Baz2b Shank2 Ppp6r3 Arid5b Ccdc88a Kcnd3 Npas3 Sntg1 Arb2a Cpeb3 Tmem178b
Trip12 Kansl1 Dennd1b Grip1 Pafah1b1 Slit2 Mgat4c Dnajc1 Erc1 Parp8 Dennd1a Kcnq1 Rsrc1 Cdc42bpa Ext1 Nfyc Lrfn5 Pak5 Eml6 Zmym4 Pan3 Aig1 Gbf1 Mnat1 Lrch3
Ppm1h Sfmbt2 Zfhx3 Ube3a Kmt5b Arih1 Apc Cacna2d1 Cdk14 Ppfia2 Slc8a1 Dmd Rock1 Cspp1 Pid1 Ankrd12 Prkdc Lims1 Magi2 Ogt Setbp1 Cmss1 Pde4d Ssh2 Kcnh7
Taf15 Ccnl2 Ncam2 Cep164 Cdh12 Bbx Pcdh15 Rtn3 Hcn1

Set: Genes Up-Regulated In iSPNs Of R6/2 Vs WT PMID32681824
Study: PMID:32681824
